Genes Down-Regulated In HDACi-9b Treated PBMCs From Friedreich Ataxia Carriers Vs Controls GSE30933
Mus musculus, Enrichr library HDSigDB Mouse 2021

Study: GSE30933
Set type: gene signatures collected for Huntington's disease research
Resource: https://www.hdinhd.org/

Genes (603):
Nip7, Fzd3, Ska3, Aspm, Psmd11, Rad54l, Rims4, Syt3, Sgpp1, Ube2c, Nufip2, Pttg1, Dlst, Cr2, Tmem200a, Rraga, Kif15, Myh10, Cep55, Mtmr1, Matr3, Eif4a2, Smg1, Cct4, Dek,
Abt1, Rsbn1, Dcun1d1, Cdk6, Gzmn, Trim69, Rora, Hdgfl3, Pus7, Glo1, Mfsd6, Dtnbp1, Ado, Prim1, Kif23, Poglut3, Cdc45, Atp2c1, Rassf8, Map4, Pgap1, Cyp20a1, Smc3, Gfpt1, Hoxb4,
Ackr5, Cenpe, Dennd5b, Tedc2, Spon2, Trrap, Ruvbl1, Arl6ip1, Foxm1, Sde2, Stn1, Mrpl3, Pdhx, Mrps17, Mybl2, Zwint, Slc1a5, St6galnac4, Gnas, Prdm14, Ube2t, Taok1, Dusp12, Nae1, Brd4,
Ctnnal1, Stat1, Nolc1, Lef1, Cerk, Pdcd10, Cdc123, Tent5c, Prc1, Nup155, E2f7, Prickle1, Vcp, Ung, Rab3gap1, Vdac2, Hyal3, Ddias, Dynlt5, Dock10, Slamf1, Il12rb2, Chrnb2, Top2a, Rps6ka3,
Ddx10, Pcnp, Fam171a1, Ccne2, Kif14, Gpn1, Cfl2, Khdrbs1, Rcl1, Ccnb2, Psme1, Pfn1, Neto2, Cd38, Cd44, Ptk2, Hmmr, Gbp5, Gfi1, Ptma, Rnf144a, Pkmyt1, Actr6, Socs3, Nabp2,
Jchain, Kif11, E2f5, Tram1, Vcam1, Snrpn, Riox1, Psma3, Insl3, Ddx47, Mycbp2, Ndfip2, Stip1, Sfxn2, Znhit3, Npsr1, Ckap2l, Spata13, Cdk12, Ncapg, Denr, Msl3, Spc25, Sdr16c5, Mrto4,
Cenpn, Bcl11a, Vezf1, Cpne3, Arhgap12, C1qbp, Meox1, Gatad2b, Pcf11, Etf1, Il5, Pou2af1, Plk4, Itk, Frmd6, Rmnd5a, Trim37, Mettl16, Gnpnat1, Kif2a, Polq, Bzw2, Asb1, Nop16, Cdc25a,
Nap1l1, Exosc3, Slc7a1, Mks1, Trip13, Clic6, Ndufb5, Gtpbp4, Ubr7, Vma21, Tmem121, Ppp1cc, Gbp7, Psip1, Tesl2, Ank3, H2ax, Acat2, Rpusd4, Abce1, Rab10, Snrk, Ints6, Ncapd3, Ttc27,
Oprd1, Mrpl1, Nbn, Dnajc9, Armcx2, Xpo1, Elp2, Baz1a, Psma2, Twnk, Vbp1, Nusap1, Sfxn1, Gorab, Atad2, Slc7a5, Pms2, Ube2d3, Psma4, Pum3, Ikzf5, Eif4ebp2, Cggbp1, Mrpl13, Paics,
Cdc20, Srf, Ets1, Gtf2f1, Stim2, Pgm1, Parpbp, Plk1, Ccnd2, Arap2, Asxl2, Strbp, Wee1, Mapk6, Dynlt2b, Dusp14, Med27, Mtrr, Otud4, Paip2, Sys1, Cep135, Mycn, Rapgef6, Tnpo1,
Laptm4b, Etfa, Ywhaq, Psmd6, Ccni, Cenpa, Uggt1, Pi4k2b, Uhrf1, Relb, Dtl, Ccar2, Lta, Atp6v0a2, Mthfd1, Nob1, Alkbh3, Gins2, Fbln7, Cdca2, Itpr1, Tmem106c, Polr2c, Ccnh, Ercc6l,
Pdcd2l, Wdfy1, Exo1, Cd28, Rbm39, Bmi1, Msh6, Rfc5, Exosc6, Sub1, Frmd3, Cnot1, Suv39h2, Pclaf, Stil, Gpr171, Stmn1, Ldlr, Ldha, Il2ra, Lemd3, Senp6, Zzz3, Dpm1, Rpp40,
Rps6kb1, Tap2, Nt5dc1, Rpl27a, Phf20, Med12, Mrpl32, Itch, Pole2, Mff, Recql, Polr2b, Epm2a, Mfhas1, Krt10, Psmb9, Gypc, Epg5, Cenpm, Cct8, Cenpf, Cd3e, Brix1, Eif4g2, Magee2,
F5, Slc35f2, Fez1, Taf15, Ddx21, Rnaseh1, Gbp2b, Slc5a3, Lpin1, Taf5l, Ceacam2, Dctpp1, Aip, Pbk, Psmb2, Pld6, Rnf145, Cfap47, Slbp, Stag2, Tapbp, Ccne1, Cwc25, Ccdc59, Sptan1,
Mad2l1, Hnrnpr, Nfix, Tspan5, Smc2, Mpc2, Kctd20, Uqcr10, Dync2i2, Lrba, Strap, Nek1, Srebf2, Szrd1, Ttk, Mettl5, Hsph1, Brca1, Rnf141, Psmb3, Smarcc1, Tyms, Enpp4, Fip1l1, Dlgap5,
Ccdc120, Rbm15, Il1f10, Clns1a, Lyrm4, Coq10b, Dscc1, Fastkd5, Polr2d, Dcun1d5, Fen1, Ift38, Marchf7, Anln, St6galnac6, Rrm1, Cdkn3, Hspa8, Oip5, Ino80d, Bub1b, Pim1, Eef1e1, Rcc1, Diaph1,
Gins3, Galr2, Tbx4, Mcm10, H2az1, Orc1, Suz12, Tfb2m, Ccna2, Sgo1, Dazap2, Rps7, Naca, Mrpl11, Asf1b, Srebf1, Patj, Tk1, Tmem237, Slk, E2f1, Lif, Ltv1, Nfkbiz, Nup205,
Cav3, Tgif2, Trnt1, Upk1b, Fastkd3, Csnk1g3, Usp13, Gramd1c, Ska1, Syncrip, Ggnbp2, Il17rb, Tspan15, Mcm4, Nop58, Sfpq, Prg4, Pycr1, Tmx2, Cdca8, Thrap3, Arid5b, Hspa9, Fhl2, Marchf3,
Lmbrd2, Spindoc, Tnfrsf10b, Dpp3, Phf21a, Abcb10, Ttc19, Melk, Dtx1, Cdk1, Serpine2, Gpx7, Fbxo5, Bub1, E2f8, Ppp4r3b, Poc1a, Aurkb, Lypla1, Uri1, Casd1, Uqcrh, Smc4, Mcm7, Chek1,
Ube2k, Erh, Gne, Etfdh, Mapk1, Ube2j1, Scaf4, Lsm5, Slc39a14, Timeless, Mthfd1l, Ccdc71, Psat1, Bbx, Lmbrd1, Ube2g1, Mcm2, Kif2c, Hpdl, Tfam, Hspa14, Tspyl1, Srpk1, Tpx2, Mal,
Rab2b, Nol7, Pole3, Chaf1b, Troap, Cnn3, Fbxo2, Nfkbia, Mrps33, Hjurp, Uchl5, Oxct1, Aunip, Pdcd5, Parp9, Tcaf2, Cdt1, Nck2, Ipcef1, Acot7, Pdcd4, Cul5, Cmc2, Cdca7, Mat2b,
Tmed2, Zmym2, Rpl34, Dck, Hsp90aa1, Ppif, Rab29, Rrs1, Mrps10, Ndc1, Tomm20, Fbxo7, Mtch2, Arih1, Tfrc, St8sia1, Ascc3, Ppa1, Rgs1, Mmadhc, Cdca3, Med4, Serbp1, Aggf1, Ccl25,
Ebna1bp2, Kif20a, S100a5, Cdca5, Ltbp2, Sapcd2, Sec62, Chd8, Hsp90ab1, Trim44, Srsf2, Rpap2, Gemin2, Slc25a36, Fkbp11, Lysmd2, Efhb, Sdha, Capza1, Bccip, Rdh10, Haspin, Commd8, Rrp15, Eif3i,
Rplp1rt, Ssrp1, Timm17a, Timd4, Cep350, Epc1, Myo1b, Birc6, Neil3, Pigw, Wdr12, Rnf216, Tpr, Dusp4, Slc27a2, Syne2, Tipin, Myb, Bloc1s5, Ppihl, Septin7, Sdad1, Rrm2, Dyrk1a, Ociad2,
Il2rb, Lcn12, Rassf2
